Organism: Homo sapiens
Source: Enrichr library LINCS L1000 Chem Pert
Set type: genes differentially expressed after treatment with a drug or compound
Resource: https://clue.io/

Up-regulated or higher (15):
LOX, NPAT, ANK2, BMP8B, EHMT1, ERLIN2, SPR, CDV3, CORO1A, C6orf62, PPWD1, CAPG, ENDOU, CPNE6, CCL5

Down-regulated or lower (28):
ALDH9A1, ALDOA, ALMS1, ANKRA2, ARPC5, BCKDHB, BDH2, CA5BP1, CDK7, CDKN2A, CLEC1B, CYP2E1, DOCK6, DTX2, ESRRA, GRIN1, HHEX, HMOX1, HUS1, IARS2, INF2, ITGA8, NPEPL1, PTMA, REEP4,
RPA1, RPL18, RREB1

Gene set: CPC008 A375 6H-ncgc00184724-01-10.0
